Organism: Homo sapiens
Source: Harmonizome dataset LINCS L1000 CMAP CRISPR Knockout Consensus Signatures
Set type: gene perturbation
Association: gene-gene associations by differential expression of gene A following perturbation of gene B
Measurement: gene expression by L1000 assay

Increased expression (250):
LSM5, ANPEP, NNMT, ALOX5, TGFBI, MET, CSGALNACT1, HS2ST1, TFPI2, PRDX2, ARG2, STC1, POLR2D, TMSB15A, GNAS, ZNF395, ABCC3, KRT19, CTSZ, IGFBP5, SLC25A13, NMU, RTN1, FRZB, LEF1,
MT1M, CP, MAPKAPK5, APBA2, KIF20A, NID2, SDC2, S100A4, MMP9, SERPINA1, RGCC, TBL1X, PLIN2, OLFM4, ZBTB16, TMT1A, A2M, CAMKK2, ACSL1, CPB1, GUSB, PCP4, HIC2, MMP7, KRT18,
XIC, TGM2, SLC2A3, PPT1, H2AX, SMARCC2, FXYD5, GRIA2, COMP, HCP5, CD74, SCG5, SMC1A, CHN2, DYNLL1, RGS16, CPE, RBPMS, GNG11, CEACAM8, SC5D, TM4SF1, PSMD2, DCHS1, UTP14A,
SEC61G, MAOA, ZMIZ1, TOB1, VCAM1, CYTL1, QPCT, PDLIM4, SIRT3, ANGPTL2, PLBD1, KRT7, BRD4, MXRA7, GATA2, GIMAP6, THBS4, LOXL2, PXDC1, CHST2, SEC62, TENT4A, PPARG, PDE4A, PLAAT4,
PUDP, PLAAT3, CDKN2C, SORBS2, CDC42, PID1, SAMSN1, C1QB, LAMB1, C3, NUSAP1, HSPA1A, AOPEP, RIN2, FN1, ACD, LYZ, CD320, ESYT1, BTBD3, CYTIP, ELN, PCOLCE, PCNA, RETREG2,
GNA11, PLAAT1, GOLGA8A, FPR1, OS9, NDRG3, PIN1, TENM3, ST6GAL1, CPA3, CHMP6, GFAP, CXCL14, OSBPL10, NPTX2, NPY, ANGPT2, MFHAS1, ZNF423, LIMCH1, NDUFS8, BANP, PLPP3, WIPF1, LAMA5,
HLA-DQA1, ADGRF5, CYFIP2, NCAM1, SPINK4, MAFB, ING2, RAP1GAP, ASS1, MB, BASP1, EIF3B, CTPS1, GARS1, TNS3, ID1, SRPRA, NUDCD3, EIF4G1, UPF3A, TIMP4, CHP1, MAN1C1, SLC24A3, SLBP,
IGFBP1, PSCA, KCNK3, ANP32B, CLC, CHI3L1, PCDH17, FOXO1, AEBP1, P3H2, NIPSNAP2, GAREM1, HLA-B, C2CD5, YWHAB, VPREB3, MMD, CANT1, HEY1, TIMP1, AKR1C2, SNAP25, ADGRL4, HERC2, UCP2,
DEFA5, XYLT1, CHKB, PDGFC, TIMP3, STC2, CCT6A, CENPU, S1PR1, TACSTD2, BRD2, HLA-F, RIN3, ADSL, HGSNAT, CDC20, CRYM, CDC7, SMAD7, SKIC2, CFI, MT1X, CCL4, ALG5, DRAP1,
BTG1, CTSB, CDS2, TAX1BP3, DNMT1, LPIN2, RRAGC, ESM1, AKR1C1, CTNNBL1, ARHGDIB, ANKRD11, TENM4, RSAD1, KEAP1, MNT, S100P, ATP5MG, LOC283683, MRPS2, MFAP5, LDLRAD4, ADIRF, ESPL1, LEPR

Decreased expression (249):
RPS4Y1 IFI27 KDM5D GATM EIF1AY ITPRID2 S100A7 GUCY2C MEF2C TSPAN8 CCP110 MYB FXYD3 HPGD DDX3Y CALML5 ASCL1 ZNF589 PSMD10 HOPX PTHLH RAB11FIP1 SERPINA3 SERPINB2 DKK1
KLK10 IGF2BP3 SCGB1D2 SLC16A1 KLK11 GATA6 PADI2 TNNC1 FMO2 PJA2 USP9Y RELB PALMD PALLD PRR7 ADAM28 TTN ME2 COL4A5 IFIH1 SERPINA5 C7 UBA6 EIF5A IDS
AHSA1 TLR4 SPIB CMAHP KLF4 ALDH1A3 CRCT1 TYRP1 HAL SLC15A2 HNRNPL LGALS1 PRPF39 DCUN1D4 MME NOD2 KLK7 GCA EIF5 ADH1B CDSN F12 MXI1 TAGLN2 ABCA6
YBX3 CD59 MMP12 PPP4R3A SLF2 S100A14 KLK5 CTNNB1 CRYBG1 IFI6 FZD6 EAF2 PODXL KRT23 SLC1A1 EGR3 MEIS1 PTGER4 CLDND1 IRF6 STRN3 RAB38 ADGRG6 MYBPC1 EMX2
FIS1 TPM2 MOXD1 HIPK3 FRS2 CXCL2 FABP7 THBS1 CAPG TRIM22 JAK2 KRT6A NVL KIFAP3 MREG P4HA1 RANBP9 CCL20 TFRC CLDN8 CGRRF1 KLK6 HERC5 SCGB1A1 CSDE1
HTR2B LTA4H PLAGL1 BSPRY TOP1 DDX11 SMPX CREG1 PKP2 NR1H2 GCH1 SUPV3L1 MYOZ2 KLK8 MCL1 ST6GALNAC2 SCGB2A1 TYMP IVL LORICRIN IFIT1 AHCYL2 WDR47 CA6 TMEM38B
ELOVL4 FMO1 PANK3 GPM6A PPP1R15A SACS CEPT1 TRA2A CHORDC1 TMC5 KCNN4 WIF1 UBE2M RNASET2 MED6 AQP8 DSG2 SRSF1 IL1RN MYO1C MTMR11 ESR1 BMP6 APOC2 DAZAP2
RNH1 RAB4A ZDHHC6 DMD GREB1 RMND5A SRPX EEF1A2 HSPB1 PRMT1 LAMP3 SPRR2B H2BC5 HPS5 CDKN1A CASP7 CETN2 TNFSF10 PIP5K1B KLK13 BCL11A SFTPA2 SERPINB3 NEBL WWTR1
CLIC5 ATP10B HSPA4L PRNP CEL RRAS2 FXYD6 FGFR1 LGALSL LY86 OGA SPINK5 PPDPF LIMD1 NKG7 DUOX1 OPTN PLD3 DDIT4 PDHX ESRP1 RHCG IKZF1 ALCAM HPRT1
TCF21 SGPP1 NSDHL LAMA3 CASP2 SLC26A3 CD1E VNN1 MYBL2 CD80 PSAP BST2 RNASE2 DEFB4A THBS2 LCE2B CAPRIN1 LZTFL1 SERPINB8 BAMBI MARCO DCN TTTY15 ZBTB11

Gene set: KYAT3
kynurenine aminotransferase 3 (NCBI Entrez Gene Database, 56267)
Link: https://ncbi.nlm.nih.gov/gene/56267
